# BMPR1B

Organism: Homo sapiens
Source: Enrichr library LINCS L1000 CRISPR KO Consensus Sigs
Set type: genes differentially expressed after knockdown, knockout, mutation or overexpression of the named gene
Resource: https://maayanlab.cloud/sigcom-lincs/#/Download

Up-regulated or higher (243):
COX7C, NRN1, TGFBR3, FOXO1, CRK, CLDND1, MCAM, TAGLN2, SORBS1, CASP2, PPP1R15A, CLIC5, SLC12A2, TFPI, ADO, CFD, GALNT6, PAPSS2, CD69, SPINK1, PDLIM3, ZNF426, IL1RN, GCNT3, SELE,
FABP5, ADAT1, LHFPL6, ASS1, COL14A1, SERPINB1, STATH, ACTN2, NPIPB3, LITAF, AMIGO2, S100A10, CRYAB, ISG15, RAB9A, SLC6A14, TCIM, CAV2, KRT7, ANO1, HOPX, CFH, SLC7A11, MMP1, CA2,
SERPINB2, TFRC, KLF4, ABHD17B, CTSW, PKP2, EDNRB, DNAJB9, KLHL41, TCTA, DHRS7, LSM5, MT2A, TRIM16, VEGFD, MPHOSPH8, FILIP1L, CTTN, LMCD1, ACTA2, TTN, CD55, CXCL1, ACTG2, RNF125,
TSPAN8, HSPA1A, DEFB1, SCNN1A, MNAT1, ZKSCAN1, FHL2, LAMP3, REL, NCK1, TANK, CARD10, TPM4, EFNA1, MYBPC1, DKK1, GPR137B, PCSK5, ITM2A, KRT18, NRBF2, RBM48, F2R, TACSTD2, OGN,
AREG, SOX4, IFI6, PRSS8, MYL12A, IFI44L, DAZAP2, ALDH1A3, CRIP1, CARMIL1, CYP1A1, MCL1, EEF1A2, POLR1D, HSPB8, PLAC8, FXYD3, RHOA, LIMA1, IL32, EGFL6, ANXA1, KRT23, PPARG, ATG12,
MT1M, TNFSF10, CXCL2, MBNL2, SAMD4A, STAT5B, PLAAT3, ATF3, F3, FHL1, LAMA2, MSX1, CHRDL1, ANG, ADIPOQ, ABCG2, CAMK2N1, RNF167, OXTR, ENPP2, MX1, PRSS23, RGCC, CCL4, TNNC1,
FLT1, IFIT3, CD93, SPRR3, HBEGF, S100B, ZNF652, ABLIM1, CXCL13, MUC5B, ACTB, GABRP, EMCN, ATF4, ARAP2, ATP1A2, AQP1, RBMS1, VWF, ITIH5, LPL, F2RL1, AZGP1, IL1A, PDZD2,
INPP4B, CDH5, ELF1, PMAIP1, CLIP1, ACTA1, COX7A1, COL15A1, PSMB8, CLDN7, ARMCX3, MGLL, TSPAN1, GABARAPL1, EGR2, ADPRM, MMP10, IFI27, PLA2G2A, MS4A4A, KRT14, DCN, LPP, IL1B, IFIT1,
MT1E, APOD, CITED2, MEOX2, GNLY, CAV1, MTUS1, SPATS2L, SCGB2A2, ADH1B, SAMD9, CAVIN2, EGR1, GPRC5A, S100P, CD99, CEACAM1, PTGIS, EIF2S3, SSR3, KDM6A, KLK10, EIF5A, ABCA8, ADAMTS5,
ERGIC2, CCN1, ANXA3, ZMAT3, JPT1, GATA6, IFITM1, RTN2, FABP4, ARHGAP29, ISG20, PTHLH, AKAP12, SERPINB9, PHLDA1, MFAP5, CDKN1A, KLF6

Down-regulated or lower (245):
ABCB6, ABCC4, ACAT2, ADAM28, ADCY2, AHSG, AKR7A2, AKR7A3, AMPD2, ANXA6, AP2S1, AR, ARG1, ARHGAP22, ATG2A, ATP6V0A1, AURKA, AUTS2, BAG6, BASP1, BCAM, BCL11A, BGN, BIRC5, BLNK,
C2CD2, CAMP, CBS, CBX5, CCDC92, CCNB2, CCNF, CDC20, CDC25B, CDC42EP3, CDC7, CDK11A, CEP70, CERK, CHI3L1, CHST2, CIT, CLGN, CLSTN1, COL1A2, CPVL, CRIP2, CRISP3, CRISPLD2, CSGALNACT1,
CTSO, CTSZ, CXCL9, CYP4F3, DACH1, DBN1, DCT, DCXR, DEFA5, DGCR2, DHCR24, DHCR7, DVL1, EIF1AY, EIF4G3, ENPP1, EPHB2, EPHB6, EPHX2, ESPL1, FADS1, FADS2, FAM117A, FANCI, FARP1,
FASN, FGFR3, FKBP10, FOCAD, FOXM1, FST, FTH1, GAA, GAS6, GBE1, GCAT, GGA1, GLDC, GTPBP1, HADH, HDAC6, HGSNAT, HMGB3, HMGN3, HOXC10, HTRA1, IARS2, IFT122, IGFBP5, INSIG1,
INTS1, IPO13, IPO9, KCNJ15, KCNS3, KDM5D, KIF18B, KIF1B, KIF4A, LAMP5, LBR, LDOC1, LEF1, LIG1, LMNB2, LRP8, LSS, LTBP1, MACROD1, MAMLD1, MAP3K5, MAP7, MBOAT7, MFN2, MGAT2,
MIOS, MOK, MTG1, MYBL1, MYCL, NADK, NAV2, NAXD, NBPF10, NEK2, NEO1, NGRN, NISCH, NOTCH2, NPRL2, NPY, NRGN, NSMF, NUDCD3, NUDT11, NUSAP1, ODC1, PCP4, PCYOX1L, PCYT2,
PDGFC, PER3, PFKL, PFKM, PFN2, PGLYRP1, PHF1, PHGDH, PKM, PLCB3, POLD2, POLE, POU2AF1, PPP1R14B, PPP2R5C, PPP3CA, PRC1, PRKD3, PRPF4, PRRC2A, PRRC2B, PSMD2, PSRC1, PTTG1, RANGAP1,
REEP4, RERE, RMND5B, RPS4Y1, RRAGA, RTN3, RXRA, SCG5, SDC1, SERPINI1, SLC20A1, SLC25A14, SLC25A22, SLC35E2B, SLC37A4, SLC39A14, SLC3A1, SLC7A8, SMARCA4, SMC4, SNRNP200, SORL1, SREBF2, SRM, SSRP1,
SSX2IP, STUB1, TACC3, TAF15, TAF5, TARDBP, TBC1D16, TBC1D5, TECR, TENM4, TIMELESS, TIMM22, TMEM106C, TMEM158, TMEM97, TNS3, TOB1, TRMT5, TSEN34, TSPAN4, TSPYL5, TUBG1, TULP4, TXLNA, TXNDC9,
UBE2C, UBE4B, UBR7, UGT2B17, UNC119B, UPF3A, UROD, USP1, VCAM1, VOPP1, VTCN1, WDR6, WNT5B, WT1, XPO7, YKT6, ZCCHC14, ZMIZ1, ZNF248, ZWINT
